Organism: Homo sapiens
Source: CM4AI KOLF21J CRISPRi Gene Perturbation Atlas, Harmonizome

Up-regulated genes (225):
WDR35, RPL26, TCEA3, IL37, COX5A, PLA2G4D, ADAD2, CLRN1, SLCO2B1, ISG15, DYNC2I1, FGF8, HOXB1, F8, LIPC, RPL37, ENTPD8, CELA2A, PCDHAC2, C2, SLC6A13, TPH1, PDZD9, FCGBP, PAF1,
CHP1, RPL18, PSMA8, SERTM2, MLLT10, MAP3K20, DUSP29, LTB, ZMYND11, DNAAF19, TPT1, APBB1IP, NUDT18, ACTA1, EBF4, ABCA13, ARMH2, METTL21C, CHST9, ADRA1B, SPECC1L, HNF4G, KCNA7, GLYATL3, USP6,
PGM5, CHRM3, TSGA13, SCG2, ETDA, SHROOM1, CABCOCO1, MUC20, SNCA, ZNF81, WNK4, CSNK2A2IP, UGT1A8, RPS12, MRLN, C7, CSAG3, ARL14EPL, LAIR1, TMPRSS12, AEBP2, CST11, RABL3, BIN2, R3HDML,
UTS2, MRPL23, SLC6A18, LHX5, COXFA4L2, KCNV1, ERMN, DEFA5, EEF1A1, TBCC, SLC34A1, WDR64, CATIP, RPS5, TAS2R5, CFHR3, PAX5, PPP2R2B, CLEC5A, WDR93, SLC5A1, GPR83, MFSD6, DMTN, PI4K2B,
GRAP, PRM1, PASD1, ARR3, C10orf95, RPS15A, REELD1, NACA2, OR5A2, CAPSL, NOAZFP, SPINK2, TMC2, EDDM3A, IFIT2, PCLAF, SLC25A45, PLA2G5, OXT, ZNF529, ESYT2, PHETA2, TDO2, LITAFD, RPL11,
DOK7, UGT2B4, SERPINB7, RPS9, SPDEF, CCL27, NTAN1, GABRR2, MED28, IL16, RPL12, GPATCH4, PON1, LAMB4, ALOX15, CYC1, GCNT4, RPS24, GPR84, FOXL2NB, STMND1, C7orf57, LGR6, RBAK, CYP2C19,
NXPH3, KHDC1L, SLC39A2, HES7, FECH, KL, RPS28, SCN2B, FAM177B, ALDH3A1, TUBB2B, CDCP2, REG1A, MRPS23, AGBL1, GPD1, APOE, TAS2R50, GRM7, HSPA8, RMDN3, SLFN11, MRPL53, PSMB4, PKHD1,
USH1G, PNMA6F, TRIM32, GNPDA2, SMIM45, RPL27, OR5P3, XPR1, BASP1, PCDHB10, TBC1D3, CIB4, C11orf91, HOPX, MSX2, TAFA3, CNTN6, NAMPT, DBH, ADTRP, PRB2, PCDHA13, UQCRB, SLC44A1, PEX2,
TGS1, LRRC38, CCDC17, CHCT1, GTF3A, SLC43A1, CSF3R, SPINK9, PCDHB14, COX4I1, SNRPA, PIP4P2, B4GALT4, TIPRL, HRCT1, GOLGA7B, FAM228A, LIX1, UBXN1, MAP1LC3B2, PLS3, ANKRD33, TNFSF4, RPL29, IL36G

Silenced gene: MRPS34
